Organism: Homo sapiens
Source: Harmonizome dataset NIBR DRUG-seq U2OS MoA Box Gene Expression Profiles
Set type: drug perturbation
Association: gene-drug perturbation associations by differential expression of gene following drug perturbation
Measurement: gene expression by RNA-seq

Increased expression (29):
GAPDH, RPS16, TMSB10, RPLP0, MYL6, ZNF90, RPS5, RPS18, PPIH, S100A2, UBC, MYL2, DAD1, VPS4A, RPS3, RPL18A, S100A6, EIF5AL1, TLCD1, COX8A, GSTP1, RPL37A, MRPL52, CRYAB, FAU,
PSMB3, PEX14, MLF2, TNNT1

Decreased expression (3):
DHRS2, TARDBP, NME1-NME2

Gene set: BC-14-CG34_0.1uM
Dose=0.1uM, 2-[[5-chloro-2-[4-[4-(4-methylpiperazin-1-yl)piperidin-1-yl]-2-propan-2-yloxyanilino]pyrimidin-4-yl]amino]-N-cyclobutylbenzenesulfonamide (Novartis, 59737629)
Link: https://pubchem.ncbi.nlm.nih.gov/compound/59737629
